# CPC006 DV90 6H-tyrphostin ag 1478-56.78

Organism: Homo sapiens
Source: Enrichr library LINCS L1000 Chem Pert
Set type: genes differentially expressed after treatment with a drug or compound
Resource: https://clue.io/

Up-regulated or higher (59):
JUN, RGS9, SYTL2, NTRK2, PVR, ITGB5, ITGB6, PPIA, HAX1, ABR, OGG1, CYBB, BCKDK, KCNJ5, TCF12, CLEC7A, TRIM13, GRM4, AP3D1, IL22RA1, NR2E3, HAVCR1, PTGES, LMX1B, PPFIBP2,
BCL10, HBB, ARIH1, TBC1D1, ECH1, CEP85, ACO2, ST8SIA3, IER3IP1, HNRNPA3, CAPN10, PVALB, EGFR, RPA2, ALOX5AP, ZNF132, NPM1, NPM3, CALU, RTN3, MFNG, ATP2A3, IGHM, DTNA, EIF3M,
LILRB3, GM2A, COL4A3, LAMP2, PLPBP, NOX4, PTPN22, FBXL12, FAM131B

Down-regulated or lower (83):
- ABCA5 (ATP binding cassette subfamily A member 5)
- ABCA6 (ATP binding cassette subfamily A member 6)
- ABCF1 (ATP binding cassette subfamily F member 1)
- ADI1 (acireductone dioxygenase 1)
- ADM (adrenomedullin)
- ADSL (adenylosuccinate lyase)
- AFF1 (ALF transcription elongation factor 1)
- AHNAK (AHNAK nucleoprotein)
- AKR1C1 (aldo-keto reductase family 1 member C1)
- ANKRD12 (ankyrin repeat domain 12)
- APOBR (apolipoprotein B receptor)
- AQP1 (aquaporin 1 (Colton blood group))
- ARMH3 (armadillo like helical domain containing 3)
- ASB4 (ankyrin repeat and SOCS box containing 4)
- ASIC2 (acid sensing ion channel subunit 2)
- B4GALT1 (beta-1,4-galactosyltransferase 1)
- B4GALT3 (beta-1,4-galactosyltransferase 3)
- BAD (BCL2 associated agonist of cell death)
- CACNA1I (calcium voltage-gated channel subunit alpha1 I)
- CACNB2 (calcium voltage-gated channel auxiliary subunit beta 2)
- CAPZB (capping actin protein of muscle Z-line subunit beta)
- CARMIL1 (capping protein regulator and myosin 1 linker 1)
- CASKIN2 (CASK interacting protein 2)
- CASP10 (caspase 10)
- CASP3 (caspase 3)
- CCL5 (C-C motif chemokine ligand 5)
- CD6 (CD6 molecule)
- CENPC (centromere protein C)
- CEP57 (centrosomal protein 57)
- CHKB (choline kinase beta)
- CMPK1 (cytidine/uridine monophosphate kinase 1)
- CPNE3 (copine 3)
- CRIM1 (cysteine rich transmembrane BMP regulator 1)
- DHRS2 (dehydrogenase/reductase 2)
- DIAPH1 (diaphanous related formin 1)
- DICER1 (dicer 1, ribonuclease III)
- DLGAP4 (DLG associated protein 4)
- DSP (desmoplakin)
- EML3 (EMAP like 3)
- EPRS1 (glutamyl-prolyl-tRNA synthetase 1)
- ESRRA (estrogen related receptor alpha)
- FAM184A (family with sequence similarity 184 member A)
- FHL1 (four and a half LIM domains 1)
- GPR88 (G protein-coupled receptor 88)
- HADHA (hydroxyacyl-CoA dehydrogenase trifunctional multienzyme complex subunit alpha)
- HLF (HLF transcription factor, PAR bZIP family member)
- HLTF (helicase like transcription factor)
- HSPH1 (heat shock protein family H (Hsp110) member 1)
- IQGAP1 (IQ motif containing GTPase activating protein 1)
- ITGB3 (integrin subunit beta 3)
- KAT7 (lysine acetyltransferase 7)
- KAZALD1 (Kazal type serine peptidase inhibitor domain 1)
- LINC01565 (long independently transcribed non-coding RNA 1565)
- LPGAT1 (lysophosphatidylglycerol acyltransferase 1)
- MELK (maternal embryonic leucine zipper kinase)
- NGRN (neugrin, neurite outgrowth associated)
- NPEPL1 (aminopeptidase like 1)
- NR2F6 (nuclear receptor subfamily 2 group F member 6)
- NUDT9 (nudix hydrolase 9)
- PHKB (phosphorylase kinase regulatory subunit beta)
- PKLR (pyruvate kinase L/R)
- PLXND1 (plexin D1)
- PMPCA (peptidase, mitochondrial processing subunit alpha)
- PNLIPRP2 (pancreatic lipase related protein 2 (gene/pseudogene))
- PPIL2 (peptidylprolyl isomerase like 2)
- PRY (PTPN13 like Y-linked)
- QTGAL (queuosine-tRNA galactosyltransferase)
- RARB (retinoic acid receptor beta)
- REEP4 (receptor accessory protein 4)
- RPA1 (replication protein A1)
- RREB1 (ras responsive element binding protein 1)
- SGF29 (SAGA complex associated factor 29)
- SH3BP5 (SH3 domain binding protein 5)
- SMNDC1 (survival motor neuron domain containing 1)
- SOX11 (SRY-box transcription factor 11)
- ST3GAL6 (ST3 beta-galactoside alpha-2,3-sialyltransferase 6)
- TIPARP (TCDD inducible poly(ADP-ribose) polymerase)
- WNT7A (Wnt family member 7A)
- WSB2 (WD repeat and SOCS box containing 2)
- ZNF586 (zinc finger protein 586)
- ZNF862 (zinc finger protein 862)
- ZSCAN18 (zinc finger and SCAN domain containing 18)
- ZSCAN2 (zinc finger and SCAN domain containing 2)
